# Sulconazole-40 uM in DMSO-Rat-Primary rat hepatocytes-0.67d

Organism: Rattus norvegicus
Source: Enrichr library DrugMatrix
Set type: genes differentially expressed in rat or human cells and tissues after a compound
Resource: https://ntp.niehs.nih.gov/drugmatrix/

Up-regulated or higher (309):
A2m, Abcb11, Acsl4, Acy1, Adh1c, Akt2, Alkbh3, Ammecr1l, Anpep, Anxa5, Ap1ar, Ap2m1, Arfgap3, Arfrp1, Arl8a, Arl8b, Armc10, Armcx3, Arv1, Asns, Atf3, Atg101, Atp5mc1, Atp6ap2, Atp6v0b,
Atp6v1c1, Atp6v1f, Bckdhb, Bri3, Btf3, Bud23, C1qbp, Cad, Capg, Cars1, Casp4, Casp7, Cc2d1b, Ccdc47, Ccl6, Ccn2, Ccng1, Cd44, Cd63, Cdc42, Cebpd, Cfl1, Chac1, Chchd3, Chchd4,
Chchd6, Ciao2b, Clta, Cmss1, Cnih4, Cnn3, Cnppd1, Commd6, Comtd1, Cops4, Cox5a, Cox6a2, Cox7a2l, Cstb, Cth, Ctsf, Ctsl, Cuta, Cyb561, Cyb5b, Cycs, Dazap1, Dcakd, Dennd5a, Dgat2,
Dnajc3, Dnase2b, Dnpep, Dohh, Dot1l, Dpp7, Dsp, Dstn, Dynll2, Eef1b2, Eif2s1, Eif2s2, Eif3a, Eif3g, Eif4ebp1, Eif5, Enc1, Erlin1, Esam, Etf1, Exosc4, Fads1, Fads3, Fam76a, Farsb,
Fbl, Fbxo6, Fdx2, Fhl2, Fkbp11, Fkbp1a, Flna, G0s2, Gadd45a, Gar1, Gars1, Gdi2, Gem, Gipc2, Glmp, Glod5, Gnai3, Gpnmb, Grhpr, Grk2, Grn, Gspt1, Gstp1, Gtpbp2, Hbs1l,
Hexa, Hif1a, Hikeshi, Hip1r, Hnrnpf, Hspa5, Hspb8, Iars1, Ifrd1, Ifrd2, Il1rap, Ipo7, Jtb, Jup, Klf4, Kmt5a, Kpna3, Krcc1, Lamp1, Lamtor1, Lamtor3, Lars1, Ldha, Lgals3, Litaf,
Lmbrd1, LOC100912041, Lrpprc, Lsm14a, Ltv1, Mad2l2, Maml3, Manba, Manf, Map2k1, Mapk6, Med21, Mgat4b, Mgmt, Mknk1, Mrpl17, Mrpl53, Mrpl9, Mrps35, Mrto4, Msmo1, Mthfd2, Mvd, Myh9, Naxd,
Ndufaf3, Nek6, Nifk, Nme2, Nme6, Nop58, Npc2, Npm1, Nsa2, Ntmt1, Nupr1, Nxt1, Odc1, Orm1, Osbp, P2ry2, Pacc1, Pck2, Pdcd2, Pelo, Pfdn1, Pgam1, Phb2, Pitpnb, Pitrm1,
Plekhb2, Plpbp, Plpp5, Pmm2, Pmvk, Ppa1, Ppif, Ppp2ca, Prmt7, Psat1, Psmd6, Psme3, Psmg1, Psph, Ptpn11, Pttg1ip, Pum3, Rab11a, Rab24, Rack1, Ran, Rbm3, Rbm8a, RGD1561181, RGD1563521,
RGD1565157, Rheb, Ripk3, Rnaset2, Rnf7, Rnh1, Rpl10, Rpl10a, Rpl12, Rpl29, Rpl32, Rpl39, Rps10, Rps15, Rps17, Rps19, Rps20, Rps5, Rps6, Rpsa, Runx1, Samm50, Sars1, Scamp4, Sdcbp,
Sdhb, Selenoh, Serp1, Shmt2, Slc17a5, Slc25a33, Slc3a2, Slc7a1, Smim14, Sms, Snrnp27, Snx2, Snx5, Sorbs2, Spns1, Srm, Srsf5, Stbd1, Stk10, Stmn1, Stx4, Tagln, Tap1, Tbca, Tecpr1,
Timm10, Timm13, Tmbim6, Tmem147, Tmem254, Tmem256, Tmem41a, Tpp1, Trappc2l, Txndc12, Tyrobp, Uap1l1, Ube2j1, Ubl4a, Ubqln1, Ubxn6, Uqcc2, Use1, Usf2, Vdac2, Vegfb, Vmp1, Vps36, Wars1, Wbp2,
Wdfy1, Wdr12, Wtap, Xpo1, Yars1, Ybx1, Ybx3, Zfand2b, Zfp330

Down-regulated or lower (291):
Ilk, Pdlim1, Osgin1, Mrfap1, Swi5, Arf4, Cfi, Mpc1, Lcat, Gc, Dram2, Fth1, Khk, Slc4a4, Stap2, Pnrc1, Ehd1, Calm3, Psma5, HSD3B, Psmd2, Tram1, C13h1orf115, Gstm1, Gsta3, Gstt3,
Egln1, Nrep, Wfdc2, Hsd17b6, Hadh, Cpne3, Serpina3m, Psme2, Srsf11, Decr1, Rarres2, Stmp1, Ube2z, Arhgap8, Hmgn3, Plbd2, Reln, Taldo1, S100a10, Sptbn1, Apoc1, Cyp2c6, Ndufb11, LOC100910973, Azgp1,
Bkgd, Sult1a1, Egln3, Pah, Cd1d1, Mterf4, Serpina10, Srxn1, Itm2c, Hnrnpm, Hnrnpk, Tardbp, Wbp1l, Rnase4, Tsen34, Cxcl16, Apoe, Nap1l4, Emc3, Ang, Ca3, Adi1, Slc22a18, Gbe1, Auh,
Adtrp, Agt, Atp5f1a, Acaa2, Psma2, Arl6ip5, Pigr, LOC120101643, Cp, Psmb3, Urah, Cd302, Cyb5a, Fabp1, Uqcrh, Vtn, Mtarc2, Atp5f1c, Tst, Gda, Pgrmc1, G3bp2, Btg2, Tpt1, Aldh3a2,
Mgst1, Cyp1a2, Dhrs1, Pkp2, Prdx1, Hspa8, Stard10, Prdx2, Slc48a1, Nqo1, Stradb, Vps9d1, Mgat1, C4bpa, St3gal6, Bnip3l, Tmem176a, Hmox1, Ptgr1, Pkdcc, Cr1l, Usp14, Urod, Hp, Ankrd13c,
Pbld1, Spp2, Cyp3a18, Ei24, Apcs, Fam162a, Phlda3, Clu, Rbp1, Adm, Alcam, Baat, Alb, Mal2, Rps11, C4bpb, Vdac3, Sod1, Lsr, F10, Ttn, Apoa2, Rnf128, Ndufa3, Gclc,
Gnb1, Prr13, Sertad1, Bsg, Selenbp1, Psmb10, Dlc1, Ube2g2, Depp1, Tmem223, LOC685548, Nipsnap1, Bcap31, Insig2, Psmb4, Dynll1, Cxcl1, Skap2, Cops9, Sod2, Map2k5, Selenop, Copz1, Trappc1, Hmgn1,
Txn1, Comt, Psma1, Akr7a3, Clp1, Immt, Acadvl, Klc1, Atp5mc3, Tmem50a, Tmed9, Apoa1, Isyna1, Ubl3, Gamt, Ppfibp1, Mrpl18, Acadl, Rbbp7, Gclm, Tes, Slc39a4, Tmem205, Pgk1, Churc1,
Itih3, Creg1, Gsta2, Tacr1, Serpina3n, Tubb4b, Nme3, Srd5a1, Csrp1, Gldc, Pon1, Cxcl9, Ugt2b15, Slc31a2, Pdia3, Gusb, Isca2, RGD1564906, Cdh1, Nedd4, Nipsnap3a, Etnk1, UGT1A6, Agrn, Apoa5,
Lurap1l, Sar1b, Ephx1, Pecr, Dpp4, Sox4, Diaph1, Tm4sf4, Cyp2e1, Mif, Kgd4, Ppp1r3c, Ndufaf8, Lman1, Nfe2l2, Tsku, Slc40a1, Mtmr11, LOC100125365, Ppdpf, Slc16a3, Hsbp1, Glyatl2, Cnp, Ldhal1,
Dync1i2, Mpnd, Asgr1, Wsb2, Ddi2, Copb2, Ugdh, Ddx6, Cxcl11, Trak2, Mfge8, Rab17, Sh3bgr, Hrg, Cyp2c22, P4hb, Cyp2f4, Psme1, Nit1, Ostf1, Tagln2, Psma6, S100a16, Sec11a, Lgals8,
Cpb2, Proc, Atp5mf, Mxd4, Pnp, Serpinb9, Cxxc5, Tgoln2, Irf1, Cideb, Fabp7, F5, Cidea, Avpr1a, Coa5
